Organism: Homo sapiens
Source: CM4AI KOLF21J CRISPRi Gene Perturbation Atlas, Harmonizome

Up-regulated genes (253):
ABCB1, ADGRG1, ADRA2A, AHCY, AJM1, AKR7A3, ALKAL1, ALOX15B, ANKFY1, ANKS4B, ANXA8, AOC1, ARGFX, ARSB, ART1, ASB9, ATP6V1E2, BAHCC1, BEST3, BSND, C11orf71, C13orf46, C1orf162, C4BPA, CA6,
CACNA1I, CDA, CDHR5, CDKL1, CFAP107, CIMAP1D, CIMIP7, CIRBP, CIT, CLDN9, CLIC5, CNDP1, CPA3, CRYBA1, CSRP1, CXCL2, CYB5R1, DDX4, DEFB134, DKK2, DLD, DLX5, DNAJC5G, EIF4EBP2, EMILIN1,
ENHO, EPCIP, EPO, F7, FAIM2, FAM237B, FAM76A, FAM78A, FARS2, FBXO40, FGF9, FN3K, FNIP2, FRMD1, GBP3, GDF10, GFOD2, GGPS1, GJC2, GLOD5, GNA15, GOLGA8T, GPR151, GPR78, GPR83,
GPRC5A, GRIK5, GSTT2B, GYG1, H2AC8, H3-7, HBZ, HHATL, HIGD1C, HSD17B13, HTR3B, ICAM1, IFT46, IL37, INSL6, IP6K3, ITIH2, KAZALD1, KCNK9, KIF4B, KLHDC1, KLK10, LGR6, LIG4, LMX1A,
LONP2, LRIT3, LRRD1, LVRN, LY6K, MAGEB17, MAK, MEOX2, MEP1B, MESP2, MISP, MIXL1, MMP3, MS4A15, MS4A6E, MTMR9, MUC13, MUCL3, MYBPC1, MYEOV, MYL6, MYO1A, NAPSA, NAT16, NEB,
NLRP6, NME2, NMUR1, NOL11, NOTUM, NPAP1, NPAS4, NPFFR1, NTN1, OLIG2, OR10A4, OR2AT4, OR52H1, OR56A3, OXNAD1, PADI1, PAGE4, PATE2, PAWR, PAX6, PBX4, PCDH8, PCDHGB2, PCDHGB3, PEAK3,
PIBF1, PLCL2, POLR2I, POMT2, POU2AF1, PPP1R3G, PRAM1, PRDM1, PROC, PRR18, PRR5L, PRRT4, PRSS53, PSKH2, PTGDS, PTGIS, PTPN22, PTPRQ, PVRIG, RAB36, RAD51AP2, RAG1, RASSF3, RBFOX2, RBM44,
RCAN1, RERGL, RGPD3, RGS4, RND2, RNF224, ROM1, RPS18, SAMD5, SBK2, SCGB3A1, SCPPPQ1, SELENOP, SERINC1, SERPINA5, SETD4, SHROOM2, SIGLEC11, SIRPB1, SLC16A8, SLC22A16, SLC26A9, SLC40A1, SLC43A3, SLC4A1,
SLC52A1, SLC5A1, SPEF2, SSTR1, STRC, STX1A, SVEP1, SYT17, TAL2, TAS1R1, TBC1D4, TBCEL, TBX21, TCF23, TCF7L1, TEN1, TEX52, TFCP2L1, TGM6, THSD7B, TLE5, TM4SF20, TMEM190, TMEM233, TMEM71,
TMPRSS3, TMPRSS4, TNK2, TRIM77, TRPV5, TSHB, TSLIG3A, TSSK1B, TUBB1, UMOD, UROS, VCX, VPS26C, VSIR, VSTM2A, VTI1A, WDR87, WFDC6, WNK4, YIPF7, YWHAZ, ZAN, ZBED1, ZBTB45, ZNF322,
ZNF383, ZNF831, ZSCAN23

Silenced gene: OTULINL
